# Characterization Protac Directed Brafv600E GSE148500 1

Organism: Homo sapiens
Source: Enrichr library RNAseq Automatic GEO Signatures Human
Set type: genes differentially expressed between conditions of a GEO RNA-seq study

Up-regulated or higher (250):
A2M ABAT ABCB4 ABCB9 ADAM23 ADAMTS15 ADAMTSL4 ADD3 AHCYL2 AKAP6 ALCAM ALDH3B1 ALDH6A1 ALPK1 ANK3 ANKDD1B ANKRD13C-DT ARHGEF10L ARHGEF3 ARHGEF37 ARHGEF6 ARMC9 ARSD ATOH8 AZGP1
BEST1 BFSP1 BMF BSCL2 C1QTNF1 C3 CADM1 CAPN3 CAPS CCN3 CD36 CD59 CDH10 CDH19 CERS4 CERT1 CFI CHI3L2 CITED2 COL11A2 COL14A1 COL16A1 COL4A5 COL5A2 COL8A1
COL9A2 CPS1 CRYL1 CUBN CYP1B1 CYP27A1 CYP4V2 DALRD3 DCN DCT DEPP1 DKK3 DNAH9 DNAJC1 EEIG1 ELF1 ENPP2 EPS8L2 ESRP1 ETS1 FAXDC2 FGF1 FHDC1 FOXD3 GALNT5
GAREM1 GAS7 GASK1B GLIS3 GLMP GPNMB GPR162 GRAMD2B GRIK2 GRM8 GSTT1 GTF2IRD2B H2AC11 H2AC19 H3C6 H4C15 HDAC9 HHAT HLA-DMB HLA-DOA HMGCL HMGCR HPGD HS6ST3 HSPA12A
IFITM10 IGFBP5 IL11RA IL16 INTS4P2 IRF9 ITGA4 JAKMIP2 JUN KAT2B KCNJ10 KDR KIAA1755 KIF13A KLF9 KLHL3 KRT6B KSR2 LAMA2 LCTL LSAMP LYST LZTS1 MAF MAGI2
MCC MEF2C MGAM2 MGP MINDY1 MITF MMP15 MMP2 MMP24OS MOXD1 MR1 MVP MXD4 MYLK NCALD NEUROG2 NR5A2 NREP NTNG2 OLFML2A ORAI3 P2RX7 PBXIP1 PCDH10 PCDH7
PCSK2 PCSK6 PDE1C PDE5A PGM2L1 PHACTR1 PHEX PLCD4 PLEKHB1 PLEKHS1 PLP1 PLPP3 PMEPA1 PODXL POU6F2 PPP2R2B PRELP PRKCD PRKD1 PRUNE2 PTPRZ1 PYGL RAB26 RARB RASA4
RASGRP3 RCBTB2 RHOBTB3 RNF150 ROBO2 ROM1 RP11-206P5.2 RP11-295K3.1 RP11-667F9.1 SCUBE3 SEMA3C SERPINF1 SESN3 SGSM3 SHISA4 SIDT2 SIPA1L2 SLC12A8 SLC13A3 SLC16A4 SLC23A2 SLC25A42 SLC35F1 SLFN5 SNAI2
SORBS1 SORBS2 SORT1 SOX2 SOX4 SOX6 SPP1 SPTBN5 SRGAP3 ST6GALNAC2 STARD13 STON1 SULF1 SYNC SYT11 TAC1 TAOK3 TCTA TENM3 TGDS TGFBI THNSL2 TLCD2 TMEM150A TMEM178B
TMEM198B TMPRSS5 TMT1A TMTC2 TNS3 TP53INP1 TP53INP2 TRAK1 TRIM9 TRPM3 TRPM8 TSPAN15 TTLL3 TUBA1A TXNIP UBA7 VCAN VGLL4 VPS39 WBP1 WIPF3 ZEB2 ZNF536 ZNF608 ZNF773

Down-regulated or lower (250):
DSN1, CHAF1A, UNG, UHRF1, STX1A, ACSL3, SDC1, ERCC6L, TNFRSF12A, CIP2A, CCN1, KIF23, FST, TBL1X, SMAGP, RANBP1, MTHFD1L, RFC4, ALDH1A3, DDX11, JAG1, ETV4, GINS2, BAIAP2L1, IER3,
TICRR, SLC1A1, EXOSC2, NOLC1, AEN, NUP205, COL13A1, HASPIN, IVNS1ABP, MTHFD2, PXYLP1, EXO1, NPAS2, PCNA, ADGRF1, NES, SACK1D, ITGA9, PNP, TCF19, MCM10, GPRC5A, SDC3, FZD7, KCNN4,
PIM1, GINS4, LIF, IL13RA2, RRM2, TGFA, KRT80, STIL, MRTO4, MSH2, FARSB, NCAPH, TFB1M, POLQ, ARHGAP11A, POLA2, PAPSS2, HMGA2, SIRPB1, WIPF1, AURKA, INHBA, AKAP12, TNFRSF10A, SERPINE2,
CDK2, CBX2, BRI3BP, DDIAS, FIRRM, E2F1, TYMS, ABHD17C, FANCI, ATAD2, THSD4, TRIB2, E2F2, MCM2, KCTD15, PPRC1, DIAPH3, SLC20A1, FEN1, RAD54L, KIF21B, SACK1G, LMNB1, LEF1, GPR153,
E2F7, TAF5, ATAD5, CTPS1, BLM, WDR76, ITPRIPL1, MCM4, CDC25A, UBASH3B, TM4SF1, TFAP2C, MEX3A, RAD51, MYO19, FANCB, PKMYT1, GRB10, AMACR, MCM3, ORC1, UBE2C, ETV5, BRIX1, CPAP,
ANKRD33B, IFNGR2, POLE, SLC29A1, SHCBP1, GNG4, KNTC1, SPATS2L, SKA3, EYA1, ANO1, TIMP3, SLC1A5, ZFP36L2, PUM3, PDZD2, PDE9A, MYC, CEMIP, MAFF, DCLRE1B, LRP8, ERRFI1, HSPA8, RFC2,
FAM111B, NCAPG, NT5E, KRT81, RFWD3, PFKFB3, CDCA7, SPRY4, EGR3, LPL, MCMBP, SPRY2, NCAPD3, SH2B3, TBC1D4, ITGB3, KCNQ5, PAQR4, SHROOM3, CKAP2L, MASTL, CD55, CORO2B, DKC1, PLK4,
POLE2, STC2, TCOF1, GNE, LOXL4, KIF15, CLSPN, MANSC1, HSPH1, EPHA2, ORC6, FOSL1, AURKB, LDLR, CEMIP2, SFRP1, SOX11, DSCC1, HJURP, NETO2, SLC7A1, CDCA4, DUSP6, SLC43A3, FANCA,
SLC38A1, KIAA0040, FKBP4, TLE4, CDC45, MCM7, ARNT2, IGFBP3, ASNS, TRIP13, TINAGL1, URB2, AMIGO2, SPC24, GPRIN1, NRCAM, MCM8, EGR1, CDC42EP2, MSH6, KIF18B, TRMT6, SLFN11, SYTL5, RAD18,
MCM5, DTL, LRATD2, SNRPB2, BRCA1, SHISA2, NBL1, CALB2, TLR4, CDCA5, ASF1B, WDR62, THRB, MELK, MCM6, TNFRSF21, XRCC2, NTM, GRAMD1B, KIFC1, ASAP3, CCND1, TMX4, FGFRL1, LYAR

Study: GSE148500
